# CPC008 PC3 6H-BRD-K08640787-10.0

Organism: Homo sapiens
Source: Enrichr library LINCS L1000 Chem Pert
Set type: genes differentially expressed after treatment with a drug or compound
Resource: https://clue.io/

Up-regulated or higher (32):
ACHE, ADAMTS2, AHNAK, ALDH9A1, ALDOA, AOX1, ASB4, ATP2A3, ATP2C1, BBS4, C2orf68, CAPZA2, CD84, CDC40, CLEC1B, CNDP2, DAG1, DNAI2, GNL3L, HDAC6, HEBP1, HOXA11, ITGA2B, KANSL1L, KCND3,
KCNJ12, MTF2, PGGT1B, PRX, RBMX, SNHG20, WASHC3

Down-regulated or lower (20):
- ACKR4 (atypical chemokine receptor 4)
- ALDH3A2 (aldehyde dehydrogenase 3 family member A2)
- APIP (APAF1 interacting protein)
- APOOL (apolipoprotein O like)
- ARHGAP33 (Rho GTPase activating protein 33)
- ARHGAP35 (Rho GTPase activating protein 35)
- BBIP1 (BBSome interacting protein 1)
- BMP15 (bone morphogenetic protein 15)
- CDKN1B (cyclin dependent kinase inhibitor 1B)
- DR1 (down-regulator of transcription 1)
- EN1 (engrailed homeobox 1)
- HTR2C (5-hydroxytryptamine receptor 2C)
- HTR3A (5-hydroxytryptamine receptor 3A)
- IGFBP1 (insulin like growth factor binding protein 1)
- IL12A (interleukin 12A)
- IL22RA1 (interleukin 22 receptor subunit alpha 1)
- NAV2 (neuron navigator 2)
- NOS3 (nitric oxide synthase 3)
- RGS9 (regulator of G protein signaling 9)
- ZNF132 (zinc finger protein 132)
